Organism: Rattus norvegicus
Source: Enrichr library DrugMatrix
Set type: genes differentially expressed in rat or human cells and tissues after a compound
Resource: https://ntp.niehs.nih.gov/drugmatrix/

Up-regulated or higher (286):
Abca8a Abcb11 Acaa1b Acaa2 Acads Acadvl Acsl4 Acsm2 Actl6a Adh1c Adhfe1 Adipor2 Agpat2 Akr1a1 Akr1c14 Akr7a3 Alcam Amfr Anpep Apcs Apoa2 Apoe Arl2bp Aspg Tat
Atp1b1 Atp5mc2 Atp6v0b Atp6v1f Azgp1 Bsg C1qa C1qc Ca3 Cavin3 CES5 Chkb Cldn3 Clec4f Clk4 Clns1a Clybl Cnot10 Comt Copb2 Cope Cops4 Copz1 Cpt2 Csad
Ctsh Cul3 Cyp2a2 Cyp2c22 Cyp2c6 Cyp2e1 Cyp51 Cyp7a1 Dctpp1 Dcxr Depp1 Dhrs1 Uox Dnpep Dohh Dpp4 Dpys Ebp Echs1 Eif2s1 Eif2s2 Eif4a1 Emc10 Epb41l5 Ephx1
Ephx2 Erlin1 Exosc4 F5 Fads1 Fads2 Fah Fam98a Fbxw5 Fcgrt Fgf2 Fmo5 Ftcd Furin Gadd45gip1 Gamt Gc Gck Gda Glod5 Glrx3 Gnmt Grhpr Gsta2 Gstm1 Gsta3
Gstp1 Gstt1 Gstt3 Gtf2b Hacd2 Hebp1 Hmga2 Hoga1 Hp Hprt1 Hrg Hsd17b10 Hsd17b2 Hsd17b6 Hspa8 Hspb8 Iah1 Ibsp Isoc2b Itpa Jade1 Jup Kmt2b Lamtor1 Ldha
Ldhd LOC120101643 Macrod1 Maob Mat1a Me1 Mgat1 Mgat2 Mgmt Mmp15 Mogs Mrpl14 Mrps12 Mrps31 Mrps33 Mrps7 Msrb1 Mst1 Mvd Mvk Nae1 Napa Naxd Naxe Ndufb8
Ndufs7 Nedd8 Nfe2l2 Nfib Ninj1 Nipsnap1 Nit2 Nme1 Nop9 Nr0b2 Ntmt1 Oas1k Pdcd6ip Pdia3 Pecr Pef1 Pemt Pfdn1 Pfdn5 Pi4ka Pitpnb Plaat3 Plbd2 Plcg1 Plin3
Plpp3 Pmpca Pmvk Pold4 Polg2 Pon1 Ppa1 Ppp1r3c Prdx4 Prlr Psma5 Psma6 Psmb10 Psmb3 Psmb7 Psmc2 Psmc4 Psmd2 Psmd6 Psme1 Rack1 Rad23b Raly Rbis Rbp1
Rexo2 RGD1563521 RGD1564906 RGD1565157 Rnaset2 Rnh1 Rpl10 Rpl10a Rpl12 Rps10 Rps15 Rps17 Rps19 Rpsa Samm50 Sar1b Scarb1 Sccpdh Sdhb Selenbp1 Selenof Selenop Septin9 Serp1 Serpina10
Serpina11 Serpina3m Sert1 Sf3b2 Shmt2 Slc10a1 Slc22a7 Slc6a13 Slco2b1 Snrnp25 Snx5 Sparc Spc24 Sptbn1 Srd5a1 Srrm2 St3gal6 Stard10 Stau1 Stt3b Sub1 Suclg1 Swi5 Tbce Tcp1
Tent2 Tfrc Thnsl2 Timm13 Tmed7 Tmem147 Tmem14c Tmem205 Tmem223 Tmem256 Tmem53 Tmem97 Tmpo Tpd52l2 Trappc6a Tsku Tst Ttn Tuba1b Tubb4b Txn1 Txndc15 Ube2l6 Ube2z Ugt2b15
Uqcc2 Urah Urod Use1 Uso1 Usp18 Usp3 Usp5 Vkorc1 Zdhhc16

Down-regulated or lower (314):
Fmo3, Micos10, Acadm, Fasn, Ripk4, Slc37a4, Bkgd, Sypl1, Ppdpf, Rnf130, Atp5mf, Nlgn2, Slpi, Gne, Cox7b, Rnasek, Apoc1, Atp5f1c, Cyp1a2, Rpl39, Slc25a3, Ei24, RT1-Da, Map2k5, Uqcrh,
Bri3, Ndufb11, Sdcbp, Rarres2, Inmt, Slc22a18, Adi1, Psma1, Rnase4, Nupr1, Txnip, Ssr3, Ndfip1, Mrpl41, Icam1, Tram1, Rps6, Baat, Gckr, As3mt, Alb, Hsd17b12, Stac3, Cdh1, Arf5,
SULT1C1, Fbp1, Idh3g, Fth1, Etfb, Fgb, Sephs1, Tmem176a, Fmo1, Bcap31, Zfp36l1, Kdelr2, Cxxc5, LOC685548, Sec11c, Eci3, Hspe1, Crot, Itih4, Serpina3n, Chpt1, RGD1561181, Pah, Ndufa3, Mgat4b,
Aox1, Mgst1, Pabir1, Eef1b2, RGD1565889, Snrpel1, Gnpnat1, Wbp1l, Pacc1, Sec11a, Mpc1, Sod1, Ndufb5, C3, Vmp1, C4bpb, Slc2a2, Hmox1, Lamtor2, Insig2, Nrbp2, Atp5mc1, Nrep, Sts, Plg,
Dstn, Proc, Clu, Tbca, Haao, Rps11, Tmem50a, Prkar1a, Cfi, Serping1, Rdh16, Rpl32, Rpl23, Ccdc47, Atp5po, Tmed10, Akr1d1, Sult1a1, Atp5mc3, Mtx2, Apoa1, Pnp, Apoa5, Ugp2, Mrpl42,
Pklr, Scp2, Mrps35, Rnls, Lcat, Pgrmc1, Timm23, Hspa5, Dnase1l3, Isca2, Acox1, Cops9, Cp, Rnf10, Lamp2, Aldh6a1, Dab2ip, Igfbp3, Ndufa5, Kynu, Ube2b, Canx, Id3, Mif, Aadat,
Adra2b, Ppif, Tm4sf4, Cideb, Amacr, Chchd3, Creld2, Gclm, Cpb2, Hsbp1, Vtn, Vegfa, Vdac3, Cycs, Cd302, Pttg1ip, Prodh2, Msmo1, Cdo1, Reep6, Thada, Gars1, G0s2, Pck1, Acad8,
Mbl1, Sdhd, Sc5d, Dio1, Hao2, Smim26, Sdc2, Esd, Nedd4, Asgr2, Hmgn1, Tsc22d1, Mrpl43, Ece1, Tmt1a, Mtor, Acsl1, Vps29, Rab29, C1qbp, Rcl1, Eif3h, Serpina3c, Cela1, Arf4,
Cebpa, Tceal9, Wdr83os, Auh, Tmem254, Glul, Serpind1, Crym, Cyp2c11, Foxa2, Ces1c, Cyb5a, Itih3, Rps8, Fabp7, Cr1l, Wfdc2, Hacl1, Sult1e1, Cdc50a, Cmbl, Popdc2, Slc46a1, Pdcd6, Enpp3,
Kti12, Bcas2, F10, Pgam1, Creg1, Cisd3, Clp1, Nr3c1, Orm1, Chmp5, Perp, Gbe1, Fabp1, Slc27a2, Rida, Cisd1, Atp5f1a, Ang, Cnn3, Snw1, Wsb2, Aldh3a2, Fahd1, LOC120102456, Smim14,
Manf, Ndufa10l1, Cd74, Helz2, Gys2, Tmem150a, Gls2, Pcbp1, Slc16a1, Rps3a, Plod1, Acly, Ldhal1, Phb2, Smad5, Akap4, Dhtkd1, Pxmp2, Fh, Hhex, Cyp3a23-3a1, Alas2, Bzw1, Sec22b, Map2k1,
Stmp1, Gdi2, Rab5if, Ubqln1, Spp2, Ndufs2, Slc38a2, Luc7l2, Fkbp1a, Btf3, Pon2, Tgoln2, Nsdhl, Prph, Tmed2, Npm1, Tmem183a, Tmbim6, Cyp3a18, Ndufb7, Fbxo9, Avpr1a, Crem, Smpd1, Park7,
Pigr, Cox5a, Anapc11, Mtch2, Mrps5, HSD3B, Fetub, Slc25a30, Sephs2, Mdh2, Lamp1, Psma2, Bckdhb, Lipc

Set: Deferiprone-500 mg/kg in Water-Rat-Liver-3d
